Set: Genes Down-Regulated By HSP90 Inhibitor In Quadriceps Of WT Mice GSE95602
Species: Mus musculus
Database: Enrichr library HDSigDB Mouse 2021
Study: GSE95602
Set type: gene signatures collected for Huntington's disease research
Resource: https://www.hdinhd.org/

Genes (34):
Ccr10, Sowaha, Timp4, Fgf23, Serinc3, Gdpd4, Tmprss11e, Gabrb2, Ccdc15, Gdf6, Angpt4, Trpv6, Bfar, Dsg2, Far2, Igdcc3, Plekhs1, Polr3e, Rpl36al, Snrnp25, Il36b, Hmgn3, C1ql4, Lrfn4, Hrk,
Adgrg4, Gipr, Xk, Gzmm, Cndp1, Dusp15, F7, Hnf1a, Tbx15
